# NLRX1

Organism: Homo sapiens
Source: CM4AI KOLF21J CRISPRi Gene Perturbation Atlas, Harmonizome

Up-regulated genes (180):
ABCG4, ABCG5, ACOT12, ACP4, ADRA1B, ALDOB, ANGPTL8, ANKK1, APOB, APOL2, AQP7, ASB10, ASB12, ASCL2, BHMT2, BOLA1, C15orf40, C19orf84, C1orf105, C1orf232, CABP4, CACNA1S, CARD6, CATSPERB, CATSPERH,
CCDC195, CCDC9B, CCN3, CCR7, CD79A, CDHR4, CHORDC1, CIMIP7, CLEC18A, CLIC5, COX7B2, CPED1, CRB1, CSRP3, CST1, CXorf49C, CYP2A6, DAO, DBH, DIRAS3, DNAH8, DOK7, EEFSEC, EPB41L2, ESPNL,
EZH1, F2RL3, FABP4, FAM110A, FAM228A, FBRS, FBXO40, FGF17, FGF21, FOLR1, FOXG1, FURIN, GABPA, GAGE2A, GATA2, GCM2, GIPC3, GOLGA6B, GPR85, GPT, GSTM5, H4C15, HPX, HRCT1, IL26,
IMMP1L, IQCF1, IRF6, KCNC2, KCNH4, KCNV1, KL, KLF10, LHFPL7, LIMS3, LMX1B, LOC112694756, LOC124903233, LOC124903317, LRIT3, LRRC72, LTF, MAB21L1, MAEL, MAGEC3, MEPE, MS4A1, MS4A13, MS4A15, MZT2B,
NDST4, NKX6-2, NLRP6, NUPR1, OR51M1, OR52H1, OR9H1, P2RY1, PAGE2, PAPOLG, PERM1, PGBDF, PHF10, PLBD2, PNLDC1, POF1B, POU4F1, PPBP, PRRX1, PRSS33, PSG9, RANBP9, RNF19A, ROBO4, SAG,
SAMD7, SCML4, SDSL, SERINC4, SERPINB10, SERPINB2, SIAH3, SIDT1, SIK2, SIRPB1, SLC12A3, SLC17A6, SLC17A8, SLC19A1, SLC22A11, SLC25A33, SLC26A1, SLC32A1, SLC35G6, SLC39A12, SLC46A3, SLC6A7, SMIM35, SOST, SPATA4,
SPATA46, SPDYE11, SREBF2, SRL, STX11, TAL2, TAS2R8, THBD, TLDC2, TLR1, TLR5, TMEM176B, TMPPE, TNFRSF11B, TNFSF10, TNS1, TRIM15, TSPO, TTC16, TUBA3D, TXNDC8, UBLCP1, UTS2B, VAMP2, VCX3A,
VMO1, VWA3B, WEE2, WNT7B, ZNF28
